Organism: Homo sapiens
Source: Enrichr library LINCS L1000 Chem Pert
Set type: genes differentially expressed after treatment with a drug or compound
Resource: https://clue.io/

Up-regulated or higher (27):
- CCNB1IP1 (cyclin B1 interacting protein 1)
- CP (ceruloplasmin)
- CXCL8 (C-X-C motif chemokine ligand 8)
- DDIT3 (DNA damage inducible transcript 3)
- DUSP4 (dual specificity phosphatase 4)
- FAM107A (family with sequence similarity 107 member A)
- FCGR1BP (Fc gamma receptor Ib, pseudogene)
- HMGCS1 (3-hydroxy-3-methylglutaryl-CoA synthase 1)
- HMOX1 (heme oxygenase 1)
- ICAM1 (intercellular adhesion molecule 1)
- IER5 (immediate early response 5)
- KLF6 (KLF transcription factor 6)
- KLHL24 (kelch like family member 24)
- KRT7 (keratin 7)
- NUPR1 (nuclear protein 1, transcriptional regulator)
- PDLIM5 (PDZ and LIM domain 5)
- PILRB (paired immunoglobin like type 2 receptor beta)
- PPP1R15A (protein phosphatase 1 regulatory subunit 15A)
- RALGDS (ral guanine nucleotide dissociation stimulator)
- RELB (RELB proto-oncogene, NF-kB subunit)
- SAT1 (spermidine/spermine N1-acetyltransferase 1)
- SPRY2 (sprouty RTK signaling antagonist 2)
- STX1A (syntaxin 1A)
- TNFAIP2 (TNF alpha induced protein 2)
- TSC22D3 (TSC22 domain family member 3)
- WAC (WW domain containing adaptor with coiled-coil)
- ZNF91 (zinc finger protein 91)

Down-regulated or lower (33):
APP CA2 CCNA2 CDC25A CEACAM1 CKB CKS1B CXCL14 DTL DYNLT3 ENO1 FCER1A FGFR2 GINS1 GINS2 GLIPR1 HSPA8 JCHAIN LAGE3 LAPTM4B MALL MAN1A1 MREG MYCBP NPY1R
PCNA POLE2 POLR2I RRM2 SDC1 TFRC THBS1 TST

Gene list: LJP006 MCF7 24H-JW-7-24-1-10
